NFE2L1 (DataSet_03_433)
Homo sapiens, KnockTF

Method: differential expression after knockdown or knockout of a transcription factor or cofactor; direction is not given

Most changed genes, in the source's order (500):
MAOB CPS1 SLC6A15 LYL1 CEACAM6 PAX7 ITM2A VSIG1 BTK TOX3 DUSP13B SLC13A2 ADAM28 LHX5 PTPRN SLC26A3 SLC6A4 CDH19 CX3CL1 ARAP2 LCP2 KRT32 SLC5A1 APBB1IP MECOM
CEACAM5 PRSS3 HEPH ELN SGCG MYL9 PAK3 CAMK2A RCVRN NOS2 ETV7 SH3GL2 OGN KLF8 CCN5 MEFV HYAL4 CHRDL2 LGALS2 KLHL4 MXRA5 PTGDS TNS1 SOX10 DAPP1
CFH CNTN1 CACNG5 GAS7 RASL12 CTNNA2 SPI1 SP140 RSPO4 ABCB1 HDAC9 PGR SPAG6 CETP GGTLC2 SIDT1 SUSD2 SLCO1A2 ACTL6B PLXNA2 ANXA13 ELAVL2 LTF AGR2 EFS
HHATL ALX4 NEFM TLX1 MYH14 ENTPD2 DOK5 FSTL4 TP63 RAB27B PTPRC REEP1 PCDHB4 GUCY2F SLC12A3 DHRS9 NFE2L1 ALOX5 CXCL2 ITIH4 TP73 COBL RNF43 ADCY2 CCDC198
ACHE TRPS1 TULP2 VCAN CHRNA4 ATP12A TFEC CHRNE MMP9 CPVL STAB1 CEACAM1 LAMC3 RASGRF1 ANKRD7 CWH43 SERPINA4 CDH7 PCSK5 CACNA1F CD38 PRODH UPK3A NRXN3 CACNG1
TNC AP3B2 PKP2 PIK3R2 SLC16A6 USH2A ARHGAP44 PRUNE2 STYK1 APOH ANGPT2 CALCRL LRP2 CALB1 MCF2 ABCB4 IL7 TAF7L PLEK2 PCYT1B NFATC4 FA2H GUCY2C SFRP4 PDE4C
MIOX HCK KCNN2 SEZ6L NFIX CPXM1 ZMYND12 BLNK LIMCH1 ADAMTS6 PKP1 LAMP3 CDH17 IRAG1 RP1 FMO2 MTAP CRISP3 TNFRSF1B RARB HS3ST1 NKAIN4 RIMS4 GCK PTHLH
LSR CSF2RB TMEM38A OLFM2 PRSS33 TSPOAP1 TMEM176B SIRPB1 MMP11 SLC22A17 HMOX1 ASPN PRKY SLC4A1 SCML1 PRKCH GABRP PAG1 LAMC2 BCAS1 NTSR1 SEC14L3 RAP1GAP CRTAC1 PTGS1
PRSS21 RENBP BMP7 MCF2L2 ANK1 SEMA3B BDKRB1 CACNA1S TBL1Y BIK SERTAD4 COL20A1 TYROBP CYP3A5 OSBPL6 RAD51 CP SIGLEC1 SIRT4 RAPGEF3 IPCEF1 SYT1 FRMPD1 ATP1A3 TMEM40
SLC5A5 KCNQ1 AEBP1 SLC8A3 RPS6KA2 ADAMTS2 COL4A4 TJP3 OCA2 EYA1 C3orf18 PLEKHB1 ISM1 MAST1 ETV1 GNRHR PLEKHA5 FRY HSD17B6 UNC13D ISL1 QPRT CCDC80 GGT5 TLL2
CORO2A WFDC2 COL17A1 FGF14 AFP POU6F2 ABCB11 NCF4 HECW1 ST6GALNAC1 PRDM1 MYH16 SMC1B GPC1 NR1H4 RSPH6A ASPA CCL24 CACNA2D2 CDH23 DGKA CRACD NOTCH3 TYMP SLC32A1
SEMA3G LHX3 GLP2R ACP5 HAS1 ISM2 WAS GLRA2 HOXA9 HOXA3 HOXA2 SLC45A4 TLE6 IL32 FYN TBX21 ZNF671 EPB41L3 SLC7A8 PALMD GNA15 SLC4A11 CAMK1G ESRP1 FKBP7
PARD6A AMBP SNTA1 NRCAM SLC17A9 DHRS2 DDX3Y MFNG CASS4 PCDHA6 SLC1A1 SEC14L5 SERPINB3 SYT13 ITPKC MTMR11 PVALB KCNG1 MLNR DDX43 ATP2B3 KDM5D ERBB3 CD4 ABCC8
ST8SIA5 MLXIPL ST6GALNAC2 MARCO OPN3 GPRC5A MAMLD1 TNNC2 CYP26A1 CDH3 NLRP1 ARG2 SNCB SEMA3A SEMA4G IL11 ZFY NHERF2 CACNG7 MTMR8 CABP7 ITGA2B EPHX3 TACR2 RGS11
GRHL2 PTGS2 GIMAP2 FGFR3 OSM EEF1A2 ZC3H11A SLC5A4 EPDR1 FAM20A LAMA3 SLC17A7 CYBRD1 LIMA1 KCNT1 SOX8 TSPAN13 RBMS2 ATP2A3 OPRK1 ZNF821 ESRP2 KLC3 AHRR SALL1
MED31 NTN4 ARVCF CTSH CECR2 PCDHGA2 SLC10A1 ABCD1 PRSS8 ITGB8 NAV3 GCKR KIF1B SERPINE1 CACNA1G CTTNBP2 PXN PLD3 BLVRB PCSK1N ZNF268 MAST4 IGF2BP2 CCL17 IKZF2
ABLIM1 NEFH SEZ6 AASS MAPRE3 DLEC1 ALDH3A1 CST7 MAGI3 DGAT2 ACTN2 LNX1 MAP3K8 CARD10 KCNQ2 KLF1 SNX10 SCIN SYTL4 PPP2R5B RASGRP2 P2RX6 PNPLA3 SCARF1 COL5A3
PYCARD CHRNA3 RASSF7 KCNK2 TSPAN9 SGK2 TBXAS1 SLC4A8 LAPTM4A ICA1 FKBP4 KIF26A STARD7 UPK1A TULP3 ALS2 NCALD IFFO1 RANGRF LAMA1 LAMB4 BRF2 EHD3 IL12RB2 SFRP1
CBLN1 MYOM2 BMF TBX15 PMP22 AHR N4BP2 MBNL3 AKR1B1 CLUL1 NOX1 RBBP8 ACTR3C FGL1 ATP8B4 GPR143 SYP IL12RB1 TXK CCL26 TF CGB2 SLC4A4 TBXA2R LIPG
NID2 CHADL TIMP3 HSPB1 GNAO1 CLEC2D CARMIL1 MEGF8 WNT11 OVGP1 PSMC4 CALCOCO1 VSIG2 CLDND1 CUBN SH3PXD2A MRC2 AACS YPEL1 BIRC7 RASSF2 SNAP23 VNN3P PAGE1 MCOLN3
